adenosine triphosphate 5957 human GSE30903 sample 3220
Homo sapiens, Enrichr library Drug Perturbations from GEO

Study: GSE30903
Set type: genes differentially expressed after treatment with a drug or compound
Resource: http://www.ncbi.nlm.nih.gov/geo/

Up-regulated or higher (246):
ABCA1, ABHD17C, ADM, ALDOA, ALDOC, ALOX5AP, AQP9, AREG, ARLN, ARRDC3, ATP13A3, BABAM2-AS1, BASP1, BCAT1, BCL2A1, BHLHE40, BNIP3, BNIP3L, BTG1, BZW1, CCL20, CCL22, CCR7, CD53, CD55,
CD69, CD83, CD93, CDKN1B, CEBPB, CEMIP, CHST15, CHSY1, CLK1, COXFA4L3, CREG1, CREM, CRLF2, CSRNP1, CXCL1, CXCL2, CXCL3, CXCL5, CXCL6, CXCL8, CXCR4, CYTIP, DARS1, DCAF6, DDIT3,
DDIT4, DENND5A, DNAJC3, DUSP1, DUSP2, DUSP4, EGLN1, EGR1, EIF1, ENO1, ENO2, ENOSF1, EPB41L3, EPB41L4A-AS1, EREG, ERO1A, EVI2A, FAM162A, FOS, FOSL2, FTH1, FTH1P5, FTL, G0S2, GAPDH,
GBE1, GJB2, GNA15, GPI, GPR183, GSDME, H1-0, H1-2, H2AC19, HCAR3, HIF1A, HILPDA, HK2, HLA-A, HLA-B, HLA-G, ID2, IDO1, IER2, IER3, IER5, IL1A, IL1B, IL1R1, IL1RN,
IL24, IL6, INHBA, INSIG1, INSIG2, JOSD1, JUNB, KDM3A, KLF10, KMT2E, KYNU, LAPTM4A, LDHA, LGALS8, LOC100505584, LOC154761, LOC728825, LPCAT1, LXN, MAFF, MALAT1, MAP2K1, MAP3K4, MAP3K8, MCL1,
MET, METRNL, MIF, MIR155HG, MKNK2, MMP1, MS4A7, MT-ATP6, MT-CO1, MT-ND3, MT-ND4, MT1E, MT1F, MT1H, MT1HL1, MT1X, MT2A, MXI1, NACA4P, NAMPT, NARF, NDRG1, NEK7, NFIL3, NFKB1,
NFKBIA, NFKBIZ, NGLY1, NINJ1, NPTN, NR4A2, P4HA1, P4HB, PABPC1, PABPC3, PAM, PAPSS2, PDE4B, PDK1, PFKFB3, PFKP, PGAM1, PGK1, PGM1, PILRA, PKM, PLAC8, PLAUR, PLIN2, PMAIP1,
PMCH, PNRC1, PPBP, PPIF, PPP1CB, PRNP, PTGS2, RASD1, RGS1, RGS2, RLF, RNASE6, RNF149, RPL39, RPS16, RPS27, RSRP1, S100A10, SAMSN1, SARAF, SAT1, SDC2, SEC61G, SERINC1, SERPINA1,
SERPINB2, SERPINB9, SH3BP5, SLC16A10, SLC16A3, SLC25A37, SLC2A14, SLC2A3, SLC7A11, SLC7A5, SNAPC1, SNHG8, SOCS2, SOCS3, SOD2, SPP1, SRGN, STARD4, STAT4, TAF1D, TCEAL9, TENT5A, TFPI2, TGFBI, THBS1,
TIMP1, TIPARP, TNFAIP3, TNFAIP6, TNFRSF1B, TNIP1, TNIP3, TPI1, TPT1, TSC22D1, TXNIP, UBA2, UBC, VCAN, VEGFA, WSB1, YWHAG, ZFAS1, ZFP36, ZNF292, ZNF395

Down-regulated or lower (354):
ACP5, ACTB, ACTG1, ACTR3, ADA2, ADAR, AIF1, ANGPT1, ANP32B, ANXA2, ANXA4, AP2M1, APEX1, APOBEC3A, ARHGDIB, ARHGEF6, ARL6IP5, ARPC1B, ARPC2, ARPC3, ATOX1, ATP5F1A, ATP5F1B, ATP5F1C, ATP5F1E,
ATP5MG, ATP5MK, ATP5PB, ATP5PF, ATP6AP1, ATP6V0D1, ATP6V1B2, ATP6V1F, BLVRB, BRI3, BST2, C1QBP, C3AR1, CALM2, CAP1, CAPG, CAPN2, CAPNS1, CAT, CCL2, CCL5, CCL7, CCL8, CCR1, CCR5,
CCT2, CCT3, CCZ1, CD163, CD47, CD52, CD63, CD74, CD81, CDIPT, CDK4, CFL1, CHCHD2, CLEC4A, CLIC1, CMPK2, CORO1A, COTL1, COX6C, COXFA4, CS, CSF2RB, CSK, CTSA, CTSB,
CTSC, CTSD, CTSH, CTSL, CTSS, CXCL10, CYAT1, CYBB, CYFIP1, CYP1B1, CYP27A1, CYTL1, DBI, DDX21, DDX39A, DNMT1, DPYSL2, DTX3L, DYNC1I2, EBPL, EEF1B2, EEF1G, EGR2, EIF3CL, EIF3E,
EIF3G, EIF4A1, EMP1, ERH, FABP5, FAM117A, FAM30A, FAU, FDFT1, FGL2, FPR3, FUCA1, GABARAP, GAPT, GBP1, GDI2, GGCT, GLUL, GMFG, GNG11, GNG5, GOLGA8H, GPX1, GPX4, GRN,
GTF3A, GTF3C6, GYG1, H2BC12, HBA1, HBD, HCK, HCLS1, HEBP1, HINT1, HLA-DMA, HLA-DMB, HLA-DPA1, HLA-DQA1, HLA-DRA, HLA-DRB1, HLA-DRB3, HMGN3, HNRNPA1, HNRNPAB, HSP90AA1, HSP90AB1, HSPA1A, HSPA8, HSPB1,
HSPE1, IFI30, IFI44L, IFIT1, IFIT3, IFITM3, IGSF6, IL10RA, IRF8, ISG15, ITM2B, KARS1, KCTD12, LAMP1, LAMTOR1, LAP3, LAPTM5, LBR, LDHB, LGALS1, LGALS3, LGMN, LHFPL2, LMO2, LOC100507625,
LOC100510495, LSM7, LST1, LTA4H, LTB, LYL1, LYSMD2, LYZ, MACROH2A1, MAFB, MAT2A, MFSD1, MGLL, MMP7, MMP9, MNDA, MPEG1, MRC1, MRPL3, MSMO1, MX1, MYB, MYL12A, MYL12B, NACA,
NAGK, NARS1, NCF2, NDUFA13, NDUFAB1, NDUFB9, NDUFS6, NDUFV2, NHP2, NME1, NME1-NME2, NMI, NOP10, NPC2, NPM1, NSA2, NUCLEOLIN, OAS1, P2RY8, PARK7, PARP12, PFN1, PHB2, PIM1, PLEK,
PPA1, PPIA, PPP1CA, PPT1, PRDX1, PROM1, PSAP, PSMA4, PSMA6, PSMB1, PSMB3, PSMB9, PSME1, PSME2, PSMG2, PTAFR, PTDSS1, PTMA, QARS, RAB5IF, RAN, RBM3, RBX1, RCC2, RFLNB,
RGL1, RNASE2, RPL10A, RPL11, RPL12, RPL13A, RPL17, RPL18AP3, RPL19, RPL22, RPL23A, RPL24, RPL27, RPL29, RPL3, RPL30, RPL31, RPL32, RPL34, RPL35, RPL36A, RPL4, RPL41, RPL5, RPL6,
RPL7, RPL7A, RPL7L1, RPL8, RPLP0, RPLP0P6, RPS15, RPS18, RPS2, RPS21, RPS24, RPS26, RPS3, RPS3A, RPS4X, RPS5, RPS6, RPS7, RPS8, RPS9, RPSA, RSAD2, RTRAF, S100A11, S100A4,
S100A6, SAMHD1, SEC11A, SET, SGK1, SH3BGRL, SH3BGRL3, SHLD2, SLC20A1, SLC25A3, SLC25A5, SMYD3, SNHG6, SNRPD2, SNRPG, SNX10, SOD1, SORL1, SPCS1, SPINK2, SQOR, SRP14, SRSF2, STAT1, SUCNR1,
TALDO1, TKT, TMBIM4, TMEM138, TMEM230, TMSB10, TNFSF13, TNFSF13B, TOMM6, TRBV27, TRIM22, TSPO, TUBA1A, TUBA1B, TUBA1C, TUBB, TYROBP, UBA52, UBB, UBE2L6, UCP2, UQCR10, UQCRFS1, VAMP8, WDR82,
XAF1, YBX1, YWHAB, YWHAQ
